Organism: Homo sapiens
Source: Harmonizome dataset LINCS L1000 CMAP Signatures of Differentially Expressed Genes for Small Molecules
Set type: small molecule perturbation
Association: gene-small molecule associations by differential expression of gene following small molecule perturbation
Measurement: gene expression by L1000 assay

Increased expression (103):
SLC3A2, HES1, FAT1, H2BC12, CCNB1IP1, DDIT3, JAG1, MMP7, GAD1, EGR1, ARL4C, DNAJB9, SYT1, CHI3L1, HOMER2, MXRA5, TIPARP, CXCL8, LTF, CCL19, CCL8, FGF9, IFRD1, SOX9, ATF3,
TOMM34, SLC2A3, CAB39, ALDH2, RRAGC, RUFY3, PMAIP1, SLPI, TRD, ST3GAL5, BHLHE40, JUN, VGLL4, MYO10, MFHAS1, SOX4, STMN2, IGFBP2, PCP4, FOXO3, SLC30A1, VPS28, TNPO1, LRRFIP1, BRD4,
KRT23, CXCL5, ATP6V0B, PTGS2, CXADR, CCL2, LRPPRC, FHL2, EPHX1, LAMP5, HSPH1, ID2, ALDH1A1, BMP4, GADD45A, ODC1, LCP1, 1060P11.3, MMP12, CXCL13, PCDH9, AKAP12, AKR1B10, GAB2, ARHGEF3,
CTH, DKK1, CXCL14, BAMBI, DPP4, TACSTD2, HMOX1, TSC22D1, SPTAN1, RHOB, TFPI2, ANXA3, PTGDS, EFNB2, DKK4, RBP1, CLU, SFN, PSD3, BRD2, PAX8, PPP1R15A, ZFP36L1, RTCA, FAS,
PDLIM5, DNAJB1, TMEM87A

Decreased expression (121):
ABCC6, ACSL3, ACTA2, ADRB2, ALDH1A3, ALDOC, APOD, APOLD1, ATP10B, AURKB, AXL, AZGP1, BNIP3L, CAT, CAV1, CCN2, CD99, CDH19, CDK2, CEACAM5, CLDN10, COL3A1, COL4A1, COL4A2, COL5A2,
CSGALNACT1, DCN, DEPTOR, DHFR, DNPH1, EFEMP1, EIF5A, ERBB3, ETFB, ETS2, FBN1, FSTL1, FXYD3, FXYD5, GALNT2, GAS7, GATM, GRK5, GSTA1, HLA-DMA, HNMT, HOXB2, IFI16, IFIT1, IFITM2,
IFITM3, IGFBP3, IGFBP7, IMPA2, INHBA, INPP5F, ITGB5, JADE2, KCNMA1, KCNS3, KCTD3, KIF20A, KLHDC2, KRT18, LAMA4, LIMCH1, LOXL2, MAGEA12, MAGEA3, MAGEA6, MCAM, METRN, MGLL, MOK, MYLK,
NCAPD2, NEBL, NID1, OXTR, PLAT, PLEKHB1, PLLP, POLD4, PRSS21, PRSS23, PSRC1, PXDN, RDX, RIN2, RNASEH2A, RPA3, RRM2, SAP30, SERPINA3, SERPINB6, SH3BGRL, SLC1A1, SLC26A2, SLC2A5, SLC6A8,
SMAD3, SNX10, SORL1, SOX10, SPARC, SRPX, STMN1, SYNM, THBS2, TK1, TMEM14A, TMSB15A, TNNT1, TNS3, TPM1, TPM2, TRIP6, VCAN, VNN1, XYLT1, ZMIZ1

Gene set: BRD-K16189898_CHIR-99021_A375_24_h_10_um
